Gene set: CPC017 A549 24H-way 213613-10.0
Species: Homo sapiens
Database: Enrichr library LINCS L1000 Chem Pert
Set type: genes differentially expressed after treatment with a drug or compound
Resource: https://clue.io/

Up-regulated or higher (115):
- AAGAB (alpha and gamma adaptin binding protein)
- ABCF2 (ATP binding cassette subfamily F member 2)
- ACAN (aggrecan)
- ADAMTS8 (ADAM metallopeptidase with thrombospondin type 1 motif 8)
- ADD3 (adducin 3)
- AFF1 (ALF transcription elongation factor 1)
- ANK2 (ankyrin 2)
- APBB2 (amyloid beta precursor protein binding family B member 2)
- ARHGAP26 (Rho GTPase activating protein 26)
- ARHGAP35 (Rho GTPase activating protein 35)
- ARL2BP (ARF like GTPase 2 binding protein)
- ASMT (acetylserotonin O-methyltransferase)
- ASPH (aspartate beta-hydroxylase)
- ATAD2 (ATPase family AAA domain containing 2)
- ATG12 (autophagy related 12)
- ATG3 (autophagy related 3)
- ATOSB (atos homolog B)
- ATP2B1 (ATPase plasma membrane Ca2+ transporting 1)
- ATP5MJ (ATP synthase membrane subunit j)
- ATP8A1 (ATPase phospholipid transporting 8A1)
- B9D2 (B9 domain containing 2)
- BCL7C (BAF chromatin remodeling complex subunit BCL7C)
- BICD2 (BICD cargo adaptor 2)
- BLNK (B cell linker)
- BLOC1S1 (biogenesis of lysosomal organelles complex 1 subunit 1)
- BTNL2 (butyrophilin like 2)
- CACNB1 (calcium voltage-gated channel auxiliary subunit beta 1)
- CACYBP (calcyclin binding protein)
- CAD (carbamoyl-phosphate synthetase 2, aspartate transcarbamylase, and dihydroorotase)
- CCND2 (cyclin D2)
- CD3G (CD3 gamma subunit of T-cell receptor complex)
- CEP104 (centrosomal protein 104)
- CLCNKB (chloride voltage-gated channel Kb)
- CNMD (chondromodulin)
- COPZ1 (coat protein complex I subunit zeta 1)
- COX7C (cytochrome c oxidase subunit 7C)
- CYSLTR2 (cysteinyl leukotriene receptor 2)
- DCAF11 (DDB1 and CUL4 associated factor 11)
- DEXI (Dexi homolog)
- DNAJC9 (DnaJ heat shock protein family (Hsp40) member C9)
- DYRK1B (dual specificity tyrosine phosphorylation regulated kinase 1B)
- DYRK2 (dual specificity tyrosine phosphorylation regulated kinase 2)
- EIF2S2 (eukaryotic translation initiation factor 2 subunit beta)
- FAM234B (family with sequence similarity 234 member B)
- FBXW10B (F-box and WD repeat domain containing 10B)
- FOXG1 (forkhead box G1)
- GFAP (glial fibrillary acidic protein)
- GOSR1 (golgi SNAP receptor complex member 1)
- HDC (histidine decarboxylase)
- HESX1 (HESX homeobox 1)
- HNRNPR (heterogeneous nuclear ribonucleoprotein R)
- HUNK (hormonally up-regulated Neu-associated kinase)
- IDH3A (isocitrate dehydrogenase (NAD(+)) 3 catalytic subunit alpha)
- INF2 (inverted formin 2)
- IQCH (IQ motif containing H)
- ISYNA1 (inositol-3-phosphate synthase 1)
- ITGB3 (integrin subunit beta 3)
- ITGB5 (integrin subunit beta 5)
- KDM4A (lysine demethylase 4A)
- KDM4B (lysine demethylase 4B)
- KIF20A (kinesin family member 20A)
- LHCGR (luteinizing hormone/choriogonadotropin receptor)
- LHFPL6 (LHFPL tetraspan subfamily member 6)
- LOC220594
- LRRC14 (leucine rich repeat containing 14)
- LSM14A (LSM14A mRNA processing body assembly factor)
- MFNG (MFNG O-fucosylpeptide 3-beta-N-acetylglucosaminyltransferase)
- MIIP (migration and invasion inhibitory protein)
- MTERF3 (mitochondrial transcription termination factor 3)
- NAP1L1 (nucleosome assembly protein 1 like 1)
- NCAPD2 (non-SMC condensin I complex subunit D2)
- NR0B2 (nuclear receptor subfamily 0 group B member 2)
- NRL (neural retina leucine zipper)
- NRSN2 (neurensin 2)
- NRTN (neurturin)
- NSUN7 (NOP2/Sun RNA methyltransferase family member 7)
- NTRK2 (neurotrophic receptor tyrosine kinase 2)
- OGT (O-linked N-acetylglucosamine (GlcNAc) transferase)
- OR1D2 (olfactory receptor family 1 subfamily D member 2)
- P2RY14 (purinergic receptor P2Y14)
- PAFAH2 (platelet activating factor acetylhydrolase 2)
- PIGF (phosphatidylinositol glycan anchor biosynthesis class F)
- PIGH (phosphatidylinositol glycan anchor biosynthesis class H)
- PKIG (cAMP-dependent protein kinase inhibitor gamma)
- PLPBP (pyridoxal phosphate binding protein)
- PNMA2 (PNMA family member 2)
- PPIB (peptidylprolyl isomerase B)
- PPIC (peptidylprolyl isomerase C)
- PPID (peptidylprolyl isomerase D)
- PPP1R14B (protein phosphatase 1 regulatory inhibitor subunit 14B)
- PRB1 (proline rich protein BstNI subfamily 1)
- PRDM16 (PR/SET domain 16)
- PROM1 (prominin 1)
- PRR14L (proline rich 14 like)
- PTGDR (prostaglandin D2 receptor)
- PTPN13 (protein tyrosine phosphatase non-receptor type 13)
- RBCK1 (RANBP2-type and C3HC4-type zinc finger containing 1)
- REX1BD (required for excision 1-B domain containing)
- SHTN1 (shootin 1)
- TALDO1 (transaldolase 1)
- TANC2 (tetratricopeptide repeat, ankyrin repeat and coiled-coil containing 2)
- TCF21 (transcription factor 21)
- TLE6 (TLE family member 6, subcortical maternal complex member)
- TMEM8B (transmembrane protein 8B)
- TMF1 (TATA element modulatory factor 1)
- ZFAND5 (zinc finger AN1-type containing 5)
- ZNF33B (zinc finger protein 33B)
- ZNF783 (zinc finger protein 783)
- ZNF79 (zinc finger protein 79)
- ZNHIT2 (zinc finger HIT-type containing 2)
- ZNHIT6 (zinc finger HIT-type containing 6)
- ZSCAN12 (zinc finger and SCAN domain containing 12)
- ZSCAN16 (zinc finger and SCAN domain containing 16)
- ZYX (zyxin)
- ZZEF1 (zinc finger ZZ-type and EF-hand domain containing 1)

Down-regulated or lower (42):
- AARS1 (alanyl-tRNA synthetase 1)
- ABR (ABR activator of RhoGEF and GTPase)
- ACTB (actin beta)
- ADI1 (acireductone dioxygenase 1)
- AIMP2 (aminoacyl tRNA synthetase complex interacting multifunctional protein 2)
- AMZ2 (archaelysin family metallopeptidase 2)
- ARG1 (arginase 1)
- ATN1 (atrophin 1)
- C2CD2 (C2 calcium dependent domain containing 2)
- C9 (complement C9)
- CABIN1 (calcineurin binding protein 1)
- CAPNS1 (calpain small subunit 1)
- CCNB1 (cyclin B1)
- CD33 (CD33 molecule)
- CNTFR (ciliary neurotrophic factor receptor)
- COL4A3 (collagen type IV alpha 3 chain)
- COL8A2 (collagen type VIII alpha 2 chain)
- COPS7B (COP9 signalosome subunit 7B)
- COPS8 (COP9 signalosome subunit 8)
- CPE (carboxypeptidase E)
- CRYGB (crystallin gamma B)
- CTTN (cortactin)
- DCAF7 (DDB1 and CUL4 associated factor 7)
- DENR (density regulated re-initiation and release factor)
- DHFR (dihydrofolate reductase)
- DNPH1 (2'-deoxynucleoside 5'-phosphate N-hydrolase 1)
- DYNLT3 (dynein light chain Tctex-type 3)
- EIF3H (eukaryotic translation initiation factor 3 subunit H)
- EIF4EBP1 (eukaryotic translation initiation factor 4E binding protein 1)
- EPHB2 (EPH receptor B2)
- ETNK1 (ethanolamine kinase 1)
- FAM120A (family with sequence similarity 120 member A)
- FAM135A (family with sequence similarity 135 member A)
- GABBR1 (gamma-aminobutyric acid type B receptor subunit 1)
- HNRNPH2 (heterogeneous nuclear ribonucleoprotein H2)
- IL13RA1 (interleukin 13 receptor subunit alpha 1)
- PIK3C2B (phosphatidylinositol-4-phosphate 3-kinase catalytic subunit type 2 beta)
- PTPRK (protein tyrosine phosphatase receptor type K)
- PYGL (glycogen phosphorylase L)
- RFX5 (regulatory factor X5)
- SCP2 (sterol carrier protein 2)
- WASF3 (WASP family member 3)
